SYK druginhibition human GSE34176 sample 1932
Homo sapiens, Enrichr library Gene Perturbations from GEO

Study: GSE34176
Set type: genes differentially expressed after knockdown, knockout, mutation or overexpression of the named gene
Resource: http://www.ncbi.nlm.nih.gov/geo/

Up-regulated or higher (294):
AACS ACD ADA ADA2 ADPRM AICDA ALDH5A1 ANKRD11 ANKRD13C-DT ANKRD36B ANKRD49 ANKZF1 APBB1IP APOD ARHGAP45 ARHGEF7 ARID5B ASB13 ATG14 ATG2A ATM ATP13A1 ATP8A1 BACH2 BATF
BBX BCAS4 BCL7A BCR BICD2 BIRC3 BMP7 BRD3 BRD8 BTG1 BTN3A2 CARMIL1 CARS2 CASD1 CD27 CD37 CD38 CD79B CDK5RAP3 CDKN1B CERK CHKB CHMP7 CHPT1 CHST15
CLK2 COL18A1 COL9A3 COMMD3 COQ8A CPTP CSNK1E CSNK1G3 CSTB CTDSP2 CTPS2 CXCR4 DEPP1 DGKA DHRS1 DHTKD1 DIP2C DNMBP EAPP EHMT2 EIF2AK3 ENTPD4 EZH1 EZR FAM117A
FAM50A FANCA FNBP1 FNDC3B FRAT1 FUCA1 GABPB1-IT1 GADD45A GARRE1 GMFG GOLGB1 GORASP1 GPLD1 H2AC17 H2AC18 H2AC6 H2AC8 H2BC10 H2BC12 H2BC5 H2BC7 H2BC8 H3C10 H3C12 H3C4
H4C1 HBP1 HCK HERC2 HERC2P2 HLA-A HPCAL1 HRK HSD17B11 ID2 ID2B IFI16 IFT20 IFT57 IGKV1OR2-108 IGLL3P IGLV3-25 IGLV4-3 IL10RA IL10RB IL16 IL4R ILK INTS11 INTS8
IRF7 JADE2 JAK1 JARID2 JMJD1C KANK2 KCTD7 KDM3A KHNYN KIAA0040 KIZ KLHDC2 KLHL21 KLHL24 LDLRAD4 LGALS3 LHFPL2 LHPP LMO4 LOC399491 LOC440353 LOC646593 LOC651610 LOC728014 LOC728210
LOC728965 LOC729030 LTB LXN MAD1L1 MAN2B2 MEIS2 MEN1 MEX3C MIS18BP1 MME MOAP1 MORC3 MX2 MXI1 NARF NBPF1 NBPF11 NBR1 NCOA3 NDE1 NEIL1 NFKBIA NIT1 NOL9
NOTCH2NLA NPIPA1 NPIPA2 NT5C2 NUAK2 OAS1 OCEL1 OGA ORAI2 ORC2 OSBPL3 P2RX5 P4HTM PAN2 PARP6 PCMTD2 PCTP PELI2 PFKP PGGHG PHF21A PHYH PIK3CA PIK3CD PIK3IP1
PILRB PIM1 PIM2 PKIG PLEKHA2 PNRC1 POLR1D POU2AF1 PPOX PPP1R10 PPP2R5C PRAF2 PRKCB PTPRE PYHIN1 RASAL1 REPIN1 REXO2 RIMS3 RIPOR1 RIPOR2 RITA1 RMC1 RNF103 RNF123
RNF13 RNF44 RNFT2 RPL31P18 RUBCNL SATB1 SAV1 SEC31B SERINC1 SGCE SH3TC1 SINHCAF SLC2A5 SLC35E2B SLC35E3 SLC38A2 SLC6A16 SMAD1 SNURF SOBP SOX4 SP110 SPG11 SPG7 SPRING1
ST14 ST3GAL5 STS STX16 STYXL1 SURF1 SYK SYNE2 TCIRG1 TCL1A TCL1B TLE5 TMCC2 TMEM123 TMEM50A TMEM59 TPCN1 TRIB2 TSPAN31 TUT7 UBE2L6 USP11 VOPP1 VPS28 WASF2
WDR11 WDR19 XBP1 XPC YIPF1 YIPF3 YPEL5 ZBED1 ZBTB48 ZC2HC1A ZHX2 ZNF107 ZNF277 ZNF451 ZNF580 ZNF692 ZNF862 ZNF91 ZSCAN16

Down-regulated or lower (306):
ACAT2 ADO ADSS2 ALDH2 AMD1 ANAPC15 ANP32E ARHGAP17 ASF1B ATP13A3 ATP1A1 BAG2 BCAR3 BCAT1 BCL2A1 BHLHE40 BYSL C11orf24 CA8 CCDC59 CCDC86 CCNA2 CCNE2 CD164 CD180
CD22 CD48 CD72 CD83 CDC45 CDC6 CDK1 CDK4 CELF2 CENPN CENPS CHEK1 CHI3L2 CHMP3 CHORDC1 CHSY1 COQ2 CORO1A CORO1C COTL1 CREM CRIP1 CTNNAL1 CTPS1 CUX2
CYB5R4 CYP39A1 CYP51A1 DBF4 DDIT4 DDX10 DDX21 DHCR24 DHCR7 DKC1 DKFZP564C152 DLAT DLEU2 DLEU2L DNA2 DNAJB1 DNAJC10 DNAJC9 DONSON DUSP2 DUSP5 E2F8 EAF2 EBNA1BP2 EBP
EGR2 EIF3J EIF4E ELF4 EMP3 ETF1 EXO1 FBXO5 FDPS FEN1 FERRY3 FGD2 FKBP11 FOXN3 GAR1 GCNT1 GINS1 GINS3 GM2A GMDS GNA13 GNL2 GOLT1B GPR18 GPR65
GRPEL1 GTF2E2 GTPBP4 HAT1 HEATR1 HHEX HIRA HLA-DOB HMGCR HMGCS1 HSD17B7P2 HSD17B8 HSPA14 HSPA5 HSPA8 HSPA9 HTR3A IDH3A IDI1 IER2 IFI30 INPP5F INSIG1 IRAG2 ISG15
ITGA4 ITGAL ITGB7 KLHL7 KMO LANCL2 LCK LCP1 LIG1 LIMA1 LMNB1 LMO2 LOC729978 LOC730107 LOC732402 LRP8 LRRN3 LSM6 LY86 LY9 LYL1 MAB21L1 MAD2L1 MAGOHB MAK16
MANF MAPK13 MCM10 MCM4 MDFIC MEST METAP1 METTL1 MGLL MIOS MIR21 MLEC MRPL42 MRTO4 MS4A1 MSMO1 MTFR1 NAMPT NAT10 NCAPG2 NDC1 NDUFAF4 NOP16 NPM3 NSDHL
NTAQ1 NUCB2 NUDT15 NUP160 NUP37 ODC1 PAFAH1B3 PAK1IP1 PANK3 PARN PBK PDE9A PDLIM1 PDLIM2 PDSS1 PEA15 PEMT PER2 PHACTR1 PHTF2 PKMYT1 PLEK PLEKHF2 PLP2 PMM2
PNOC PNP POLD3 POLE2 POLE3 POP1 PPIF PPRC1 PRKCD PRKRA PRMT3 PTAFR PTPN6 PTPN7 PTS PUS1 PXMP4 RAB11FIP1 RALGPS2 RASSF2 RBM3 RCBTB2 RFC3 RFC5 RFK
RGS13 RGS19 RHOBTB2 RPP40 RPS4Y1 RRM2 RRP15 RRS1 SACS SAMSN1 SAR1B SCD SDF2L1 SEH1L SERPINI1 SETBP1 SETMAR SETX SFXN1 SGPP1 SH2B2 SHCBP1 SHLD2 SIAH2 SLAMF1
SLC20A1 SLC30A1 SLC35D1 SLC39A14 SLC43A3 SLC7A7 SMAP1 SMC2 SMIM14 SPC25 SPON2 SQLE SRM SRP72 SRPRB STAG1 STK17B SUCLG2 SUGCT SYNCRIP SYNGR2 SYPL1 TAF5 TEX30 TFAM
TFRC TIPIN TK1 TMEM109 TMEM135 TMEM97 TMPO TNFAIP8 TNFRSF17 TOB1 TPM4 TRIP13 TTC9 UAP1 UBXN8 UTP20 VCPKMT VPREB3 WDR3 WWC3 XYLT1 YWHAH ZBTB38 ZCCHC2 ZFP36
ZMIZ1 ZNF232 ZNF318 ZNF395 ZNF593 ZYX
